# LJP005 A549 24H-NU-7441-10

Organism: Homo sapiens
Source: Enrichr library LINCS L1000 Chem Pert
Set type: genes differentially expressed after treatment with a drug or compound
Resource: https://clue.io/

Up-regulated or higher (88):
ABCA5, ABCC5, ACKR3, ADARB1, ALDOC, APBB2, ASAH1, ASS1, ATF3, ATP2B1, BCL6, BIRC3, BNIP3L, BTG1, CCDC92, CCNG2, CD36, CD55, CTSH, CXCL2, CYP51A1, DDX17, DHCR7, EGR1, F3,
FADS2, FDFT1, FOLR1, FOXN3, GCH1, GM2A, GOLGA8H, GRN, H1-2, H2AC6, H2BC21, H2BC5, HEBP1, HIVEP1, HMGCR, HMGCS1, HSPA6, IFI27, IFI6, IFITM1, INSIG1, ISG15, KLF11, KLHL24, LDLR,
LSS, MME, MSMO1, MT1X, NAMPT, NFKBIA, NPC1, NPC2, PANK3, PAPOLG, PEBP1, PEG3, PLEKHB1, PODXL, PRAF2, RABGAP1L, RELB, RHOB, RRAGD, SCD, SELE, SLC19A2, SLC2A6, SLC6A8, SNN,
SOD2, SQLE, STC1, TENT5A, TIPARP, TM7SF2, TNFAIP2, TNFSF10, TNIP1, TUBB2B, VDAC1, VEGFA, WWC3

Down-regulated or lower (65):
PLPP2, POLE2, DHRS3, APOH, CXCL14, TM4SF1, FKBP14, TNC, NR2F2, GPX3, SNAP25, UBE2C, HGD, RBP4, SUV39H1, CSGALNACT1, SLC4A4, KRT19, RGS2, RAP1GAP, S100P, SPON1, SLC16A4, CRYZ, CDC25A,
NES, OLFML3, CEP55, MCM10, IGL, MCM5, RNASE4, AQP3, FGB, ZNF586, ABCG2, APOA2, CRIM1, PFKP, C5, CCND3, PDGFRA, RBPMS, JMJD6, FSD1, DLGAP5, CTSZ, HOXB7, EDN1, CP,
DTL, CEACAM6, BICC1, CDC123, SHCBP1, UPF2, UGT2B28, TF, NEK2, DKK1, ZWINT, HSD17B6, SORBS3, AURKA, DOK4
